# Ethosuximide

Organism: Homo sapiens
Source: Enrichr library LINCS L1000 Chem Pert Consensus Sigs
Set type: genes differentially expressed after treatment with a drug or compound
Resource: https://maayanlab.cloud/sigcom-lincs/#/Download

Up-regulated or higher (244):
ACAT2, ADCY1, AGRN, AKR1C1, AKR1C2, AMIGO2, ANPEP, ARFGAP2, ARFGEF1, ARHGAP32, ARMCX2, BASP1, BNC2, BPIFA1, C3, CAMK2G, CANT1, CAP2, CCNB1, CCND2, CD27, CDC42EP4, CELSR2, CEP57, CFB,
CHEK2, CHGB, CHST2, CKB, CLDN10, COL11A1, COL16A1, CORO1A, CP, CS, CTSH, CX3CR1, CXCL13, CYP4B1, DDX21, DDX3Y, DDX42, DEK, DHRS2, DLD, DNAJC9, DNMT3B, DUSP2, EFNB3, EHBP1L1,
EIF3B, EIF3F, EIF4EBP2, ELOVL5, EML3, ENC1, ENPEP, ENPP2, ERBB4, ESR1, EXOC7, EYA2, FAM53B, FASN, FAXDC2, FBN2, FBXO21, FGF4, FGG, FGL2, FHOD3, FOLR1, FOXK2, FXR1, FXYD6,
GCH1, GDF3, GGA3, GJA1, GNAS, GOLGA8A, GREB1, GSTA1, GTPBP8, GYS1, GZMK, HDGFL3, HIC2, HLA-DMA, HLA-DOB, HLA-DPA1, HLA-DPB1, HLA-DQA1, HNMT, HOMER1, HOXB2, HPGD, HSPA12A, HSPA8, HSPH1,
IDO1, IER5, IFITM1, IGFBP5, IL16, IL2RB, IL2RG, IMP3, IMPDH2, IQSEC1, IRS1, ISYNA1, JMJD6, KAT6B, KDM5D, KLF10, LGALS3BP, LGR4, LSP1, LTB, LY6E, MAB21L1, MAMLD1, MAN2A1, MAP4K3,
MARCKS, MEIS2, MICU1, MLH1, MME, MMP11, MPDZ, MPPED2, MRE11, MRPS16, MS4A1, MSH2, MSMB, MUC5B, MYH10, NBEA, NFKB2, NOL11, NPTX1, NPTXR, NPY1R, NR4A2, NUDT15, NUP107, NUSAP1,
OBSL1, OLFML3, OSBPL10, PBLD, PBX1, PCLO, PDE8B, PEG3, PFKFB3, PFN2, PGD, PGLS, PLEKHA5, PLK1, PLOD2, PLSCR1, PLXNA1, PNMA8A, POLR1D, PPOX, PPP3CB, PRDX2, PRF1, PRKCB, PRKCQ,
PRP4K, PSMD2, PTGER3, PTGIS, PTPRCAP, RAB15, RAC2, RBM38, RERE, RGS4, RNF167, RPL10, RPS4Y1, RTN2, RUFY2, SCGB2A1, SELENBP1, SEMA3C, SEMA4A, SEMA4C, SERHL2, SERPINF1, SH3GLB2, SIRT3, SLC25A6,
SLC2A1, SLC35E2B, SLC38A10, SLC46A3, SLC4A1, SLC6A8, SMAD1, SMAD7, SMARCA1, SORL1, SRGAP3, SSPN, SST, STARD7, STC2, STX1A, SUPV3L1, SUV39H1, TATDN2, TBC1D9B, TESC, TFPI2, TFRC, THBS1, TMEM14B,
TMEM223, TMEM35A, TRIM2, TRIM8, TRIP6, TSPAN9, TSPOAP1, TTC9, TXNDC9, UBXN1, VAMP1, VPS51, WT1, XCL1, ZC2HC1A, ZC3H12A, ZNF512B, ZNF586, ZWINT

Down-regulated or lower (248):
PLA2G2A, KLK6, BUD31, RHOB, NTRK2, F8, TFPI, CD209, MAP7, SDC2, DPM3, NRP1, CRAT, KHDRBS3, CEACAM6, ZKSCAN1, SCAF11, TCF12, KRT7, TRIM16, SSX1, VSIG4, MYO6, OPN3, TPSB2,
DPP4, MMRN1, VWF, SYNM, LIPG, AQP4, SLC39A14, MSMO1, EAPP, ABCG1, DEGS1, SDC4, LIMA1, TSPAN7, MORC4, MSN, PLCB1, MT1X, PLPP1, CIAPIN1, FOLR2, SCARB2, TM4SF1, CALML5, ACYP2,
CD69, CAMK2N1, CNIH4, GOLT1B, SLC17A5, RCAN1, MMP7, CDC25B, SLC1A3, HIP1, ITGA6, NEBL, CD14, C3AR1, PSAT1, NID2, MT1M, PMP22, PERP, ECH1, ITPRID2, NUPR1, SLC35B1, PALLD, AIDA,
SLC1A1, PDK4, NFATC3, RBKS, CLDND1, KRT15, MAGEA3, DNAJC1, SORBS3, CCL18, SLC43A3, VAT1, HOPX, FAR2, RNF128, CX3CL1, CLEC11A, OLFM4, IL6ST, CXCL5, MAGEA6, CRYAB, RAD23B, OAZ3, ELF5,
APOLD1, AOC1, ST18, TLR4, CALU, TCIM, PAX8, PRSS3, LMO4, CRK, ALDH18A1, ANXA1, ITGA5, SLC7A11, ANXA4, SOSTDC1, PODXL, ENG, MCOLN1, ATF3, ETS2, ADIRF, S100A10, APOD, ARHGAP29,
CREB3L2, EFNA1, SLC39A8, COMMD3, CALCRL, COLEC12, GMFG, TIMP2, SH3YL1, PLVAP, NVL, GNE, GHR, RAB9A, ARHGEF3, RFK, FBXL5, TFF3, ARHGEF10, TDRD7, SAV1, HEBP2, ALOX5AP, CD163, BGN,
TMEM100, ACKR3, EMP3, TMPRSS2, CRYBG1, RNASE6, NELFE, RRBP1, NUTF2, EMP1, GGPS1, TPSAB1, RBM34, FABP4, CD36, CLEC5A, TIE1, BMI1, SMYD3, GPR183, FABP5, F13A1, PMP2, CCN1, F2RL1,
AZGP1, MAP3K5, MALL, TOMM34, CFD, CDH5, ACOT9, EMCN, ITGAE, BEX1, IRF6, ANGPT2, CIAO2B, CD99, MS4A6A, ATP1A1, CAV2, ZW10, EPB41L4B, ADH1B, GPM6A, LGALS4, ABAT, CD9, RBP4,
CSRP1, FAM107A, FBXO28, LPL, SGCE, PROM1, CLEC2B, MGP, MET, CLDN5, CD55, CDS1, PPT1, CAVIN1, SOX9, ENOPH1, FCGR2A, C5AR1, RCHY1, NFKBIB, SLPI, TNFRSF12A, ICAM2, CNOT4, SCGB2A2,
SORBS2, RAP1GDS1, CD93, ANXA3, SRPX, ABHD3, NAE1, TMEM106C, ADCY9, MS4A4A, MGST3, HPSE, HMG20B, NETO2, F7, STX12, TF, BIK, COBL, RNASE1, ME2, TPD52, TNFAIP6
